Silenced gene: RPS25
Species: Homo sapiens
Database: CM4AI KOLF21J CRISPRi Gene Perturbation Atlas, Harmonizome

Up-regulated genes (248):
ABCA10, ABCA8, ABLIM3, ACP3, ADAM10, ADPRM, AGK, AKR1D1, ALKAL1, ALX1, AMER2, ANKLE2, ANKRD44, ANO2, AP4E1, ARHGEF18, ARX, ATP10B, ATP2B3, BCCIP, BCL2L10, BOLL, BTC, C12orf60, C13orf46,
C1orf202, C1orf53, C1QL1, C3orf18, CACNA1E, CCDC159, CCDC63, CCNB1, CCNB3, CDH17, CFAP47, CFAP54, CHRFAM7A, CIST1, CLEC9A, COX6A2, CPLX3, CTSF, CXCR4, CYP26A1, DAPL1, DDIAS, DNAJC12, DNMT1, DOC2B,
DPF3, DRICH1, EBLN2, EPHB3, EPOP, ESPNL, ETV2, EXO5, F10, F13A1, FAM131B, FDXACB1, FMO5, FNDC5, FOXL2NB, FSTL1, FXYD2, GABRB1, GABRG1, GALR3, GDF9, GDPGP1, GIMAP8, GNRH1, GPR150,
GPR158, GRK6, GRK7, H6PD, HACD4, HAO2, HCRTR1, HES5, HEYL, HSD17B1, HSPB8, HYAL1, HYAL4, IDI2, IFIH1, IFTAP, IGSF22, IKZF3, IPCEF1, IQCC, IRF4, IRX1, KCNG2, KCNH3, KCNK15,
KCNK6, KCTD21, KIF20A, KLHDC8A, KLHL21, KLHL8, LARP7, LDB2, LGSN, LHFPL7, LHX4, LOC124904542, LOXHD1, LPO, LSMEM1, LYG1, MATCAP1, MATCAP2, MCF2, MFNG, MGAT4D, MICOS10-NBL1, MLLT11, MMP28, MOB1B,
MTTP, MTX2, MUC17, MUC20, MYOC, MZB1, N4BP3, NANOS3, NCKAP1L, NDP, NDUFA10, NFAM1, NMRAL1, NQO1, NR1D1, NRGN, NT5E, NUDCD3, NUDT18, ODAPH, OLFM3, OR2AG2, OR51L1, OR9A4, OSBPL1A,
OSGIN1, OVCH1, P2RX7, PAPOLB, PCDHGA8, PCDHGA9, PGAM2, PHB1, PIK3IP1, PLIN1, PNMA8C, POTEI, PPP4C, PRAP1, PRB2, PRDM12, PRSS36, PTPN13, PTX3, RAB11FIP4, RAB44, RASD2, RASSF10, RBP4, REC114,
REEP6, RELT, RGS22, RHEX, RNF31, RNFT1, RNPEPL1, SDR42E2, SEC14L1, SERTM1, SFPQ, SIK1, SLC12A1, SLC16A3, SLC22A4, SLC22A8, SLC30A10, SLC4A1, SLC5A2, SMAD4, SMLR1, SMTNL2, SNX22, SOAT1, SPDYC,
SPI1, SPINK13, SSR2, STAP1, STEAP4, STYXL2, SYNGR1, SYT15, TACSTD2, TAF9B, TDP1, TEN1, TENT5D, TFE3, TFF3, TIGD1, TLN1, TMEM204, TMEM244, TMEM255A, TMEM54, TMPRSS12, TMPRSS6, TNFRSF1B, TNFSF14,
TP63, TP73, TRIM32, TRIM69, TRPM2, TRPM6, TUBB3, UBE2S, UQCRC2, USP2, USP27X, USP50, VKORC1, WBP2, WDR93, WFDC13, WFDC6, ZBTB21, ZBTB41, ZNF25, ZNF597, ZNF853, ZNHIT2
